Organism: Chlorocebus sabaeus
Source: BioGRID ORCS
Library: African green monkey CRISPRn  (CP0070) (CRISPRn, knockout, Cas9-v1)
Format: Pool, positive and negative selection
Genes scored: 21672
Analysis: Delta Z scores
Hit criterion: Score.1 (Z-score) > 2.17 OR Score.1 (Z-score) < -2.17
Study: Wei J (2020), PMID 33147444

Hits (794):
ARID1A, CTSL, JMJD6, ACE2, SMARCA4, PHIP, UBE2Q1, KDM6A, VPS16, ZNF628, RASD1, SMARCC1, HMGB1, FAM234A, DYRK1A, HAT1, THBS4, VPS18, GRAMD2B, PHF6, VPS11, KCNH2, RDH16, CNOT4, SLFN11,
DPF2, BEND6, LOC103221295, LOC103225889, KMT2D, UBXN7, 103214904, 103235154, MORN5, SRGAP3, LOC103231363, TFR2, LCP1, SUV39H2, TECTB, MYO5B, PPIG, ZNF721, SH3YL1, CD244, MSGN1, STK40, ZC3H15, NRIP1, 103234093,
LRATD1, DHX29, ATG9B, CD8B, ALG6, BRD1, DRG1, NPL, KBTBD4, LMF1, KANK3, ZDHHC23, LOC103247071, NECTIN4, STYXL2, MAZ, LOC103242597, DHX35, ZNF140, PRKACB, SMCO3, MIDEAS, PLCD1, COPS9, DIAPH2,
SPTY2D1, CDKN2AIP, HRK, RNF130, RYBP, CXADR, ABCA6, BECN1, ATAD2, GNPTAB, TSPAN31, LOC103235830, TMED3, EEF1D, SERPINA9, UNC5A, CNGA3, XPO7, UBAP1, SIK1, LRRC36, PNPLA1, BEND7, RPH3AL, NLRC5,
SMARCB1, ZFYVE26, MKX, SLAMF1, PYM1, ITGB8, C5, TIGAR, ZNF426, SLFN12, ATG10, SERPINB12, SEC31A, TMX3, LOC103231316, KRTAP13-3, WFIKKN1, DPP4, RAD54L2, ARMCX2, PCBD1, OXTR, ENO4, 103220749, KPNA4,
MLF2, TET2, LOC103241868, NIPA2, 103229379, OR2A12, LOC103223888, MANSC4, GPR65, NEK1, ZNF573, AMT, POMT1, FAM177B, ZNF227, ACTMAP, PIK3R4, MGAM2, ZMYM3, MIOX, FYB2, CCDC117, NTN5, ACVR1B, ESM1,
DGKH, TRIM17, SPATA20, AK2, BPIFB4, SIX3, EIF3A, MOV10, LNPK, FES, VHLL, 103244676, SYT11, CDH1, 103220862, LOC103234288, ELOA, ARHGAP5, TAS1R2, TMEM92, C1H11orf68, LOC103231764, ULBP3, CHST3, LOC103247490,
ZBTB46, FOXO3, ZNF586, PPL, CD14, LOC103232654, H2AZ1, CUL3, LOC103222426, PRAM1, CEP152, LHFPL1, VPREB3, ZNF660, LOC103226512, GABBR2, KLRB1, TAC3, TUT7, CBLN2, OTUD6B, LOC103241812, 103233444, MICU3, IL17C,
NO_SITE_133, CTSF, C18H18orf63, KLF1, NKX3-1, UQCC6, GTF2F2, CSNK2B, NAIP, LOC103247148, KHDC1L, DRG2, TMEM229A, PFN2, LOC103247923, IRF2BPL, ARHGAP33, CSF1, JAKMIP2, AGMAT, 103222192, TMEM42, KCNK13, ANKS6, PODXL,
LOC103233870, ZNF625, LOC103226253, TSLIG3B, ERICH6B, PKMYT1, SLC2A8, SLC12A5, SSTR2, NPVF, SCN2A, SUV39H1, NO_SITE_38, LOC103226254, GNL1, CDPF1, HMGB2, MET, IKBKE, CELF1, IFT80, LOC103242696, BTBD18, CKS2, PRR5,
LIFR, 103237693, FNDC10, MYCN, NPTX1, STMN2, SLC19A1, MCRIP1, NOS1, ACVR1, EEF1AKMT1, 103225848, 103236199, SPACA7, APOL2, LOC103234549, GFRAL, BRWD1, H1-5, RUNDC3A, SYCE2, PSPN, PLXDC2, DRD2, PHF8,
ITLN1, 103227996, GOT2, LYRM2, STXBP5, SUZ12, FTSJ1, MYO18A, CIAO2A, NO_SITE_211, MLLT1, PTPRT, HOOK2, ALX3, OR9A2, PLPP7, INHBE, MAPT, EVL, UBE2E1, LPCAT4, PCED1A, UBE3A, SOCS7, ANP32B,
OPA3, PPP1R26, GABRE, ZBED10, CALML3, 103247699, BRD9, 103223590, CLUL1, LOC103241384, TFAP2C, OTOGL, ORAI2, AXIN1, LOC103244934, LOC103235814, AMMECR1L, DET1, ZNF432, DCAF10, LOC103220719, MTFR1L, SETD1B, SEC24D, ZNF34,
RBSN, FETUB, CTSB, SZRD1, ZNRF1, STK25, LDB1, GLMP, TANK, OLFML3, P2RY11, CNIH3, COMMD6, RNF146, NO_SITE_125, ALG10, RPS6KA1, LOC103237816, KLK14, EHBP1, 103241369, SPTLC1, CARD16, NOP14, ZNF24,
MTOR, LOC103247066, SMIM20, PARK7, 103214797, RAB26, MIEF1, STX10, CST6, PRSS41, LGSN, PCDH9, LOC103226306, HHIPL1, ADH7, FAM43B, MSI1, MMP25, ZNF236, AKAP8, RNF187, 103217500, ERICH6, ZNF48, 103230300,
MTA2, GGT1, MUTYH, SOX9, GEMIN7, SLC44A4, RIT2, DMRT3, GJA10, WAC, TMSB10, LOC103222456, TRMT13, WBP1, PLEKHM2, LRP10, RMDN3, LOC103236830, MRO, RAB4A, DNPH1, UBE2G1, AGR3, SLC4A8, LOC103247922,
BTC, ASCC2, ZNF707, CTF1, LOC103247354, 103232976, TRIM28, VPS41, ZNF75A, GPATCH8, SRRD, MORN3, CCDC190, PRRT1, MTNR1B, THSD4, TRIP4, LOC103225887, CYP4B1, LHFPL3, MMAA, NF2, MARCHF2, 103232696, LOC103235593,
DLEC1, ENPP6, XRCC5, FABP6, LOC103219206, LOC103224870, ASPN, DPT, PANK2, MYZAP, LOC103246760, LOC103248715, NF1, TOM1, ACADL, CROCC, CDYL2, 103222861, NID1, EPM2AIP1, KCNA4, CHST15, TJP3, C6H19orf44, HEMGN,
103231023, SLC26A2, IFNAR2, CPB2, 103225954, PLOD1, RPRML, CTNNA2, CALML5, TNFRSF8, 103227426, NPAS1, SPOP, CUL9, ZNF831, RECQL5, ZNF530, RSRC2, SLC35E4, TMEM219, CCDC197, ABHD13, CAP2, LYN, NR1H2,
ARMC8, STAT2, ARRB1, NCKAP1L, ANGPTL2, USP33, TNFSF11, VXN, AKAP5, TOGARAM2, STK32A, 103225902, SH3BGRL3, 103220630, TPST1, ABCB6, CANX, FREY1, C12H9orf153, AFP, SULT1C2, ZNF157, PIGW, ZNF518A, TMEM217,
HELQ, 103243477, C19H22orf15, B3GLCT, 103237741, TSEN34, LOC119623760, TMEM63B, MMP26, TMEM128, VEGFC, COX16, LOC103245733, ABCG8, COQ3, NO_SITE_23, TTLL3, LRRFIP2, 103222393, TNIP2, PPP3CC, SETX, CCDC57, GRXCR2, CEP250,
MRPL13, ZNF235, CYLC2, LOC103235195, MPP2, CHKA, CSNK2A1, MED16, ABCG1, RMND1, KMT2A, POLG, RNF141, CDC42EP1, 103231327, 103241530, GAS2L2, PRSS21, NMT1, CCNG1, FEN1, LOC103225569, AGPAT3, 103227566, PPP1R12C,
ATIC, MOGS, LOC103248933, ETS1, GTF3C6, VPS52, BMP1, TMED2, SLC7A9, COMMD4, HSPA8, SLC47A1, NTNG1, SRGAP2, 103230046, PPP2R5E, MICU2, MTERF4, MRPL17, B3GNT5, TBATA, NO_SITE_237, BCL3, BTN1A1, OTUD5,
LGALS3, RBM7, CLIP1, TLL1, 103246078, TRIT1, PSRC1, LTN1, MED24, CYB561A3, ZNF793, MRPS34, BRAF, SMG8, PIGL, FBXO22, CLPP, PLAUR, SLC9C2, EPN2, C2H21orf91, HACL1, CD300LD, COPRS, KAT14,
CEP135, PRM3, INTS6, CCDC93, BBS9, LOC103214744, TPM3, SLC25A53, LRRC75B, ZNF280B, CETN2, TUT4, HIGD2A, MEOX1, SIKE1, FBXL7, 103247794, ST18, IPO5, EARS2, POM121L12, ARL1, PLSCR3, MEMO1, ADORA2A,
ERAL1, LOC103227348, LOC103227550, LOC103236753, MIIP, FAAP100, CHEK2, LOC103227191, CRPPA, PUS3, METTL27, ADGRE2, SCO1, ABHD5, LCK, 103219348, 103222875, SAE1, LOC103236828, GRIA1, FDCSP, SLC17A9, 103245449, DOCK1, GATC,
SNX18, DOCK5, LOC103219858, ATRN, ADGRA3, YBEY, RBMXL1, BOD1L1, AP2M1, KDM8, UQCC1, SETDB1, 103237861, DNAAF5, CDADC1, MMACHC, RNASEH2B, SLC22A16, C14H2orf81, GLT8D2, LOC103221995, GUCY1A2, EFCAB11, CRAMP1, RBAK,
MRPS12, C8H8orf76, LOC103231197, TAAR4, MTMR7, ASCL3, OXSM, FOXB2, RNASEH2A, PRKCE, PIGT, GABRA3, NONO, CACNA2D4, DPM3, GCC1, NGRN, PEAR1, FERD3L, EXOC6B, LOC103218110, H1-6, PAIP2, ARHGDIG, APEX2,
SMIM30, NMRK1, NDUFA5, PPP4R1, 103247130, MXD3, NUDT2, DDX28, TRIM26, RELA, NTRK3, SIRT7, COL5A2, NUDCD3, UBXN1, PTPMT1, LY6E, UROC1, PIAS2, 103223588, LOC103247158, TMED1, LDB3, CARM1, MTG1,
103238334, COMMD5, RESF1, METTL9, ZNF250, SENP7, ZFYVE16, LOC103235783, UROD, NKX3-2, UPP2, BPTF, KAT6A, CNOT8, RNF7, 103221154, WIPF1, MPPE1, LOC103233018, FOXRED1, SOS1, DDX17, DEK, TOPORS, NR5A2,
ARNT2, PIAS1, RGS12, LOC103234476, TMEM268, 103246151, ZNF438, NO_SITE_118, DERPC, BAZ1B, C4H5orf22, CEACAM19, EYA3, DPM1, CUBN, NKRF, KMT2B, USP34, CCDC6, ASF1A, SIVA1, UPK1B, PPP1R16B, SGF29, HERPUD2,
TMEM208, UIMC1, FOXO1, DGKA, RERE, CRHR2, COPE, PIGA, KCNN1, KDM3B, PIGV, LRRC47, FBXO42, CTPS1, H1-4, ASB7, TRIP12, CABIN1, HIRA

Screen: Increased/decreased resistance to virus in Vero-E6|VERO C1008, Virus: HKU5-SARS-CoV-1-S ( bat CoV HKU5 expressing the SARS-CoV-1 spike) 0.1 MOI
The viral screen identified genes that confer resistance (pro-viral) or sensitization (anti-viral) when targeted by sgRNAs, with a minimum FDR of 0.03 for non-targeting controls. These are indicated by a positive Z-score for enrichment (pro-viral genes knocked out) or depletion (anti-viral genes knocked out), respectively.
Cells: Vero-E6|VERO C1008 (African green monkey kidney cell line)
Setup: Virus Exposure, 7 Days, Virus: HKU5-SARS-CoV-1-S ( bat CoV HKU5 expressing the SARS-CoV-1 spike) 0.1 MOI
Phenotype: response to virus
